Naive Primed Pluripotent States GSE93241 1
Homo sapiens, Enrichr library RNAseq Automatic GEO Signatures Human

Study: GSE93241
Set type: genes differentially expressed between conditions of a GEO RNA-seq study

Up-regulated or higher (250):
ADAMTS7, ADGRL2, AGBL5, ALCAM, AMOTL1, ANOS1, AP1S2, APBB1, ARL4C, ASXL1, AUTS2, AXL, BEX3, BMF, C14orf132, C1orf21, CACHD1, CAMK2D, CAPN2, CAST, CCND2, CD24, CD99L2, CDH2, CDS2,
CDYL, CERS6, CHN1, CITED2, CKAP4, CLIP3, CLU, CNMD, CNTNAP2, COL18A1, COL4A1, COL4A2, COL4A5, CPE, CPT1C, CPXM1, CRABP1, CSRP2, CTPS2, CYP26A1, DDR1, DLK1, DMKN, DNAJC18, DPYSL2,
DPYSL3, DPYSL4, DPYSL5, DRAXIN, E2F5, ECHDC1, EFNB1, EFS, EGLN1, EGR1, EID1, ENC1, EPHA4, EPHB2, FAM171A1, FAM174B, FARP1, FEZ1, FGF11, FGFBP3, FGFR1, FHL1, FKBP10, FLRT3, FOS,
FST, FSTL1, FZD2, FZD7, GALNT17, GALNT2, GFPT2, GNAI1, GPC3, GPC4, GPM6B, GREB1L, GRIK5, GYG2, HEPH, HLA-A, HMGA2, ID2, IDH2, IGDCC3, IGFBP5, IRX2, ITGA5, JPH4, KIF1A,
LDB2, LITAF, LOXL3, LRP2, LRRN1, MACROH2A1, MACROH2A2, MAP2, MARCKS, MEX3A, MEX3B, MFGE8, MLLT11, MN1, MSI1, MXI1, MYEF2, MYL9, MYO10, NAP1L3, NEBL, NEDD4L, NELL2, NFATC4, NIPSNAP1,
NKAIN1, NNAT, NOTCH3, NPTX1, NR6A1, NREP, NRP2, NSD2, NT5DC2, NUP210, NYNRIN, OAZ2, OBSL1, OLFM1, OLFML3, OLIG3, OPN3, OTX2, P3H2, PAM, PCDH1, PCDH18, PCLAF, PCSK9, PCYT1B,
PDE9A, PDK1, PDZD4, PFKFB3, PFKFB4, PGM1, PHC1, PHC2, PHLDA1, PIPOX, PKDCC, PLCL2, PLEKHG3, PLXNB1, PMEL, PNMA2, PODXL, PPP2R2B, PRKAR2B, PRTG, PTGIS, PTN, PTPRZ1, RAB6B, RCOR2,
RGMA, RIMKLA, RNF144A, RP11-382A20.3, RRAGD, SALL1, SALL2, SBK1, SDC2, SDC3, SEPTIN3, SEPTIN6, SERPINE2, SERPING1, SFRP1, SFRP2, SLC16A2, SLC2A3, SLC7A3, SMIM3, SMS, SOX11, SOX2, SOX21, SPTBN2,
STC1, STK26, STMN2, SV2A, SYT6, TAGLN, TBL1X, TCAF1, TCF7L1, TEK, TENM3, TGIF2, TMEFF1, TMEM45A, TMEM47, TMEM98, TMSB4X, TNC, TNFRSF19, TP53I11, TPBG, TPGS2, TRIB2, TSPAN17, TSPAN18,
TSPAN5, TUBA1A, TUBB2B, TUNAR, UBE2E3, UCHL1, UNC119B, USP3, USP44, VANGL2, VAT1L, VIM, VRTN, WASF1, WASF3, WLS, WSCD1, WWC3, YPEL1, ZIC2, ZIC3, ZIC5, ZNF219, ZNF423, ZNF608

Down-regulated or lower (250):
ATP12A, COL3A1, ACSL3, SLC35F2, PYGB, WNT3, DSTNP2, IL32, LRRC47, ZNF263, POP1, ALDH1L2, TRIM38, REEP1, NHERF2, DEPTOR, LDLRAP1, TMEM41B, ARPC1B, NRROS, ADGRE5, PRDX1, LEFTY2, CD70, SLC25A44,
CTH, TRIM26, NIP7, SLC8B1, DYSF, ATAD3B, ZYG11A, RBM47, ZNF486, TRIM60, SERPINB9, SGK1, ITGB5, FBXO36, IPMK, PHKA1, VAV2, PLBD1, PLPP1, TUBB4A, XBP1, FGF4, A4GALT, ABCA1, DKC1,
SLC35F6, OAT, MT1E, MT1H, PINK1, BRDT, CLIP1, KLF4, FAM151A, HORMAD1, TMBIM1, F11R, TBCD, DPPA3, F3, SERPINB6, GDF3, LPIN1, DCAF4, ATG3, SLC25A16, TNFRSF8, CD320, NANOGP8, MT1G,
SLC7A7, HMOX1, ILRUN, RP11-366M4.11, NCBP2, HSPA2, HPDL, NKX1-2, KTI12, NLRP2, REST, YPEL2, PHLDA3, RNF125, MT1X, ASH2L, NSMAF, TGFBR3, TIGAR, TJP2, EEF1A1P5, AGL, NEFH, RGS10, CLDN7,
SHPK, KLF5, RAB15, SLC38A9, RCBTB1, HLA-F, WARS1, VWA1, LARP1B, PROM1, DCTN5, MRS2, SEPHS2, SMPDL3A, SPTLC2, TNFSF9, UTP14A, NFKB2, EXPH5, SUSD2, NLRP12, FUCA1, ZNF562, SLC60A2, WASHC2A,
CDA, TRIB3, SAMHD1, HMGB3, KHDC1L, ZNF571, KLHL18, MCL1, PRR13, DPPA2, TRIML2, UAP1L1, TFAP2C, ZNF578, PVR, TFCP2L1, PLEKHB2, INPP5D, LIMA1, C10orf95, TAF13, ESRP1, GCH1, CCDC80, ZNF675,
DNAJC15, ESRP2, GALNT6, IL6R, DNMT3L, EFHD1, ELF3, FABP3, GDF15, VSIG10, PRSS12, TEC, NODAL, UGCG, SLC16A10, DPPA5, ZNF90, PLXND1, SMARCA2, WNT9A, NCEH1, MRPL18, PKP3, ATP1A3, CRIPTO,
TRIM61, ASRGL1, GAS7, CHST2, TES, PDLIM1, ALPG, RMND1, ZFP42, TMEM144, RASD1, NOC2L, MMP14, SLCO4C1, ZNF552, CNOT11, LCP1, SENP2, TCEA1, MAN1C1, GFPT1, IL6ST, EXOC3L1, KHDC3L, TMEM37,
JADE2, F2RL1, TMEM154, PTPRU, SOX15, CRIP1, ANXA2, SDC4, KLRG2, SLC66A2, SLC5A5, UPP1, AFAP1L1, RRP12, TCP1, MX1, MICB, PROCR, NNT, TOP1MT, LIPH, NANOGP1, ZNF875, SLC68A1, MMP9,
VENTX, USP28, ZNF28, ZNF600, HSP90AA1, PYGL, AP1M2, GPNMB, CDH1, ANXA3, NUDT4, CREBL2, SLC39A4, ZNF585A, DCPH1, TIMM8A, HEATR5A, AQP3, CDHR1, SLC19A3, NLRP7, TAGLN2, TBC1D23, SPTSSA, NANOG
